Gene set: E-Cadherin Autocrine Signalling Lobular GSE81977 1
Species: Mus musculus
Database: Enrichr library RNAseq Automatic GEO Signatures Mouse
Study: GSE81977
Set type: genes differentially expressed between conditions of a GEO RNA-seq study

Up-regulated or higher (250):
6430548M08Rik, Abca2, Abcb9, Abhd4, Abtb1, Acaa2, Acadm, Acox1, Acox3, Adamtsl4, Adgrf4, Afap1l2, Ahnak2, AI429214, Aldh2, Aldh3a1, Aldh3a2, Aldh6a1, Apobr, Appl2, Aqp5, Arfgap3, Arhgap32, Arhgef10l, Arrdc3,
Asap3, Atg9b, Atp2c2, Baiap2, BC029214, Bmf, Bnipl, Bphl, Btg1, C3, Calcoco1, Card14, Ccpg1, Cd82, Cdc42ep4, Cdk19, Chdh, Cib3, Cnnm2, Col6a1, Cox19, Cp, Cpeb4, Cpt1a, Crbn,
Crebrf, Ctns, Ctsa, Ctsh, Cutal, Cyp4v3, Dcaf4, Dlg5, Dnajb9, Dnm1, Dsp, Epas1, Epb41l4b, Ephb6, Ephx1, Erbb3, Esyt2, Eva1c, Evi5l, Evpl, Eya2, Ezh1, Fam53b, Fbxl20, Fer1l4,
Fndc3a, Foxred2, Frat1, Frk, Fth1, Fut8, Fyco1, Gbp9, Ghdc, Gm14137, Gm9726, GM9747, Gnptg, Golga2, Gpd1l, Gpr155, Gprc5b, Gramd1b, Grhl3, Grn, Hbp1, Hdac5, Heca, Herpud1, Hid1,
Hr, Hsd17b11, Hsdl2, Hspa1b, Dap, Ifi203, Il17rb, Inpp5k, Insig2, Ints4, Itm2b, Itprid2, Kdm7a, Khnyn, Klc4, Klf11, Klf4, Klhl24, Klk8, Kmt5b, Lmbrd1, Lrrc26, Lurap1l, Ly6a, Mafg,
Map1lc3b, Mapkapk3, Marveld3, Matn2, Metrnl, Mgst2, Mindy2, Mknk2, Mmp11, Mmp28, Psap, Mtss1, Mxd1, Mxd4, Mxra8, Myh14, Nab2, Ndrg4, Nfat5, Ngef, Nipal2, Nipal3, Notch1, Notch3, Nr3c2,
Nr4a2, Nupr1, Ocln, Osbpl2, P2rx4, Pam, Pcdh1, Pcmtd1, Pfkfb2, Pfkm, Phf1, Pik3r3, Plat, Plcg2, Plch2, Pld3, Plekhg6, Plekhn1, Plet1, Pnpla8, Pnrc1, Ppl, Ppp6r2, Prom2, Prxl2c,
Psapl1, Psd3, Ptgs1, Pxylp1, Pyroxd2, Rapgefl1, Rgs2, Rhou, Rnf167, Rorc, S100a13, S100a14, Scx, Sel1l3, Serhl, Serpinb1a, Sft2d2, Sgk2, Sgsm2, Shpk, Sla2, Slc22a23, Slc23a2, Slc25a20, Slc27a1,
Slc27a4, Slc37a2, Slc43a2, Slc6a9, Slc8b1, Snx33, Xdh, Sox9, Sqstm1, St3gal4, Stap2, Stard3, Stat3, Susd6, Synj2, Tcp11l2, Tgfb3, Thra, Tiam2, Tincr, Tlr4, Tmem106b, Tmem205, Tmem25, Tmem63a,
Tmie, Tmt1a, Tnfsf13, Tom1, Trib2, Trp53inp1, Tspan1, Ttc36, Ttyh2, Txnip, Tyk2, Ucp2, Ugt1a6a, Usp3, Vamp8, Vmac, Vtcn1, Vwa5a, Yipf2, Ypel3, Ypel5, Zfand2a, Zfand5, Zfp949, Zfyve1

Down-regulated or lower (250):
Adam12, Adamts1, Ankle1, Anln, Asf1b, Atad2, Aurka, Aurkb, Bard1, BC055324, Bcat1, Birc5, Bora, Brca1, Bub1b, Ccna2, Ccnb1, Ccnb2, Ccne1, Ccnf, Cdc20, Cdc25c, Cdc45, Cdc7, Cdca2,
Cdca3, Cdca5, Cdca7, Cdca7l, Cdca8, Cdk1, Cenpa, Cenpq, Cenpu, Cenpw, Cep55, Chaf1a, Chaf1b, Chtf18, Cip2a, Ckap2, Cks1b, Cks2, Ctsw, Dctd, Ddias, Ddx11, Dek, Depdc1b, Cit,
Dhfr, Diaph3, Dlgap5, Dnajc9, Dpysl2, Ect2, Ercc6l, Erfe, Esco2, Espl1, Exosc2, Fabp5, Fads1, Fads2, Fam111a, Fanca, Fancb, Fancd2, Fanci, Fbl, Fen1, Fignl1, Foxm1, Gart, Gas2l3,
Gemin6, Gins1, Gins2, Gm6166, Gmnn, Gnl3, Gtse1, H1f1, H1f3, H1f4, H1f5, H2ac12, H2ac15, H2ac18, H2ac20, H2ac4, H2ax, H2bc11, H2bc14, H2bc6, H3c11, H3c13, H3c15, H3c2, H4c1,
H4c12, H4c17, H4c2, H4c6, H4c8, Haspin, Hat1, Haus1, Haus6, Haus8, HIST1H2AP, Hmgb2, Hmmr, Hspd1, Ifrd2, Incenp, Iqgap3, Kif11, Kif15, Kif18b, Kif20a, Kif20b, Kif22, Kif23, Kif2c,
Kif4, Kifc1, Knstrn, Kntc1, Kpna2, Kpna2rt, L3mbtl2, Lig1, Lmnb1, Lmnb2, Lsm3, Mad2l1, Mastl, Mcm10, Mcm2, Mcm3, Mcm4, Mcm5, Mcm6, Mcm7, Mcm8, Melk, Mis18bp1, Mms22l, Msmo1,
Mthfd2, Mybl2, Nasp, Ncapg2, Ncaph, Ndc1, Nek2, Nolc1, Nop56, Nop58, Nsl1, Nup107, Nup85, Nusap1, Parpbp, Pbk, Pclaf, Pfas, Pimreg, Plk1, Pmf1, Pola1, Pola2, Pold2, Pole,
Pole2, Rpa2, Ppa1, Ppil1, Prc1, Prim1, Pttg1, Racgap1, Rad18, Rad51ap1, Ranbp1, Rangap1, Rcc1, Rfc5, Rrm1, Rrp12, Rrp1b, Sack1d, Sapcd2, Sass6, Selenoh, Sgo1, Shcbp1, Shmt1, Shmt2,
Ska3, Slbp, Smc2, Acat2, Sox11, Spaar, Spag5, Spc25, Spdl1, Srm, Srsf2, Srsf7, Steap1, Stil, Suv39h1, Suv39h2, Tacc3, Tcf19, Tedc1, Tfap4, Ticrr, Timeless, Tk1, Tmem97, Tnc,
Tnnt2, Top2a, Topbp1, Tpx2, Traip, Trip13, Troap, Ttk, Tuba1a, Tuba1b, Tuba1c, Tubb6, Tyms, Ube2c, Uchl5, Uhrf1, Umps, Ung, Blm, Vrk1, Wdhd1, Wdr90, Xrcc2, Zfp367, Zwilch
